Organism: Homo sapiens
Source: Enrichr library SysMyo Muscle Gene Sets
Set type: genes differentially expressed in disease samples or models against controls
Resource: http://sys-myo.rhcloud.com/

Up-regulated or higher (421):
FEM1A, 1600012H06RIK, ITGA4, SGCG, OTOG, MS4A4D, ARL6IP5, BGN, 4931406C07RIK, CDKN1C, TNNT2, ADSS1, ART1, SGCA, ARX, COL6A1, TBC1D24, HERPUD1, CASZ1, RENBP, PSTPIP1, SDC2, BICD2, MRC2, PRKACA,
CAPN6, CACNA1S, MGLL, CPQ, S100A16, RNF11, MAPT, MLLT11, IFFO1, 0610007C21RIK, SEMA3B, BCKDHA, LRRN1, EPHB3, ATF6, BCAS3, KLRB1A, CTSA, 9930013L23RIK, FILIP1, NSDHL, NRAP, MYOG, MASP1, RYR1,
YIPF7, RHOQ, RBFOX2, CRABP2, CD82, MAPRE3, MYL2, KCNJ12, TMEM38A, N4BP3, GDF5, RGL2, BIN1, GNG2, PORCN, FYN, RAMP1, HSD11B1, SHROOM3, HRC, ANK1, TSPAN13, COX8BP, CTDSP2, NEURL1A,
MYH8, FDFT1, WFS1, COQ9, SYNPO2, CYB5R1, TGTP1, PPP1R14C, 4933426M11RIK, ITGA7, PROS1, TNNT1, F2, IGF2R, 0910001L09RIK, ITGB5, TRP63, SOX8, CHRND, SLCO3A1, TMEM64, MTSS2, TMEM205, LAMP2, 1600029D21RIK,
ACYP2, 1810063B07RIK, TSPAN7, MYH1, PADI2, BHLHE40, FBXW7, DHCR7, CAPN3, GRINA, DLL1, LRBA, FNDC5, LSP1, PPFIA4, PICK1, GM5884, FTO, TMEM229B, ANXA8, LYNX1, VAMP5, NPNT, SGCB, BTBD17,
CPEB4, CD302, GPM6B, NDRG4, BTBD1, JAM3, PGAP4, TTC28, ERBB2, AKAP6, PCBD1, ABLIM1, TLR6, NAPB, CYFIP2, TGTP2, EID1, CASQ2, COX6A2, MYL4, CH25H, MUSTN1, ANGPT1, FST, SEMA3D,
PLAT, RAD51B, DCN, SCN7A, SH3BGR, LAMB3, PACSIN1, FDPS, FEZ1, CNOT6L, C78339, LDB3, PRUNE1, FN3K, STAT3, CCND3, TRIM54, CALML4, DNM1, ADGRL3, GRHL3, RASSF2, ST3GAL5, CLIP4, UBE2HIFI27L1,
ANXA11, NAGLU, PCDHB17P, MIEF2, SNTB1, PGAM2, PRKAA2, REEP3, LAMA2, TEAD4, PSMD10, SLC3A1, HSPB3, SLC4A3, TGFB3, ATP9A, TWF2, HMGCS1, ITM2C, PDE4DIP, MAP1LC3B, NFE2L1, FGF9, STK11IP, TBX15,
ANKRD23, ASPH, TNNI2, SERPING1, OBSCN, CAV3, HDAC5, OLFM1, HSD17B11, CLIC5, REEP1, TNNT3, MSMO1, LINGO1, LIMCH1, GRK5, IDI1, HSPA1A, TSPAN8, PINK1, TNNI1, MYH3, FHOD3, MEF2A, ANKRD10,
SOX11, FGF13, KIF1B, HIPK3, SNAPIN, COL1A1, COL6A2, INHBB, RALGDS, CACNG1, TPD52L1, MAP1LC3A, SCD5, ADAMTS2, DYRK1ATOM1, DPP7, MYOZ1, CACNA2D1, RAMP2, WDR44, FLVCR2, SLC12A2, CDH13, CSRP3, GPC1,
ZFP322A, TNNC1, OBSL1, CYB5R3, SMYD1, SAMD8, ACTC1, TPM1, CDH11, CBFA2T3, COPZ2, PFN2, CCDC70, SH3GLB1, MEF2CSERPINB1A, TLN1, TRIM55, ATP6V0A1, CAP2ATP1A2, ETV1, FABP3, PATJ, ANKRD2, HSPB8, PDLIM3,
AI464131, IL12A, SERPINB9, PTPRM, GLDC, WNT10A, ACTB, PLTP, MTCH1, ODZ3, 4833442J19RIK, ZEB1, NPDC1, C1QB, MYH7, CTRB1, SVIL, AK1, CKB, MYH4, MYF6, BCL6, RYR3, CTSC, SCX,
RAPSN, CCDC88C, ADAMTSL5, XIRP1, ZFP651, RAB3D, ACTN3, HDAC9, TMEM38B, TIMP2, ZBTB20, CKM, FBN1, EZH1, MSLN, SCARB2, 1810020D17RIK, IGTP, MTM1, TRDN, SYNRG, FLCN, SC5DDAG1, ISLR, POSTN,
S100A13, CTBP2, KLK1B11, ITM2B, TSPAN32, CD53, SLCO5A1, FLOT1, A930001N09RIK, COL5A1, PFKM, SLC16A2, MYOM1, CHRNA1, IL6, PYGM, ARHGAP23, HECTD2, CDC50A, 9130011J15RIK, IGFBP3, EPHB6, TCF4, RNASE4PRELP, HSPB2,
ERBB3, ACHE, SLC8A1, PKIG, PLPP1, KLK1B9, SESN1, RUFY3, CASQ1, OAZ2, ENAH, WDR13, MFAP5, CCPG1, DDC, SERINC3, GRTP1, RAB11FIP5, WWTR1, NME3, NOTCH3, RB1, CHRNG, TRP53INP2, CP,
SPSB1, MYOM2, MMP15, MYL6B, PKIA, APOBEC2, NBR1, PTPRF, IGDCC4, KLC4, SYNGR1, ATP6V1D, TPM3, CDKN1A, IDUA, S100A1, 6330406I15RIK, HES6, ZFP36L1, IL6ST, TPM2, NID2, ZNF568, RBM38, SERF2,
ACTN2, RDH5, SOCS3, MYL11, PSEN2, STYXL2, TMBIM1, IFIT2, ACP6, PLD3, CD24, RRAD, MYBPH, RIPOR2, CCNG2, PDE2A, OGN, EGR3ITM2A, PHYHIPL, AKAP9, MALACOX3

Gene list: MGS44 C2c12 myotube diff v undiff PMID 14688207
Study: PMID:14688207
